Set: Eicosatetraynoic-Acid
Species: Homo sapiens
Database: Enrichr library LINCS L1000 Chem Pert Consensus Sigs
Set type: genes differentially expressed after treatment with a drug or compound
Resource: https://maayanlab.cloud/sigcom-lincs/#/Download

Up-regulated or higher (249):
LAP3, PDZD2, MAGEA12, CALR, PTGER3, KRT18, LAPTM4B, DHRS2, NFE2, SLIRP, CKLF, RNF19B, RBP1, HOXB7, ATP5ME, NCAPD3, C1S, PSMD10, GNA15, PODXL, PDE8B, LTBP1, TPRKB, SATB2, KRT10,
SLC25A14, DEFB1, MAGEA3, PARP12, TAX1BP3, PDLIM1, FKBP9, POLR2I, LSM5, CCNA2, GBP1, SNX10, MMP9, MCTS1, PRR13, CCNF, CLIC3, MXRA5, LSM3, ATP2B4, RAB25, KRT23, PSMF1, HAL, ADGRG2,
SGPP1, PUF60, KRT8, AMIGO2, UBL5, HPGD, KLK8, ID1, NDP, PPP1R12A, ELOC, DHRS11, SNRPE, POLR2G, MEIS1, LMO4, TPX2, NDUFB6, TIMM9, EFNB2, ATP5MC1, VWA1, HSPA8, STXBP6, ITM2A,
GINS1, FAM3C, TAF4, NMU, RAB15, GUCY1B1, TMEM14B, PSMB1, CXCL9, KRAS, COX7A2, SHROOM2, ABCG1, COXFA4, COX16, NLRP2, LRRC15, KIF20A, E2F2, AP1M2, ITGAV, TATDN2, GLDC, WT1, UBQLN2,
ALDH5A1, BIRC5, F13A1, NDRG3, MAGEA6, FRG1, DYNLRB1, CAPRIN2, IER2, ISLR, SPRY4, PSMC4, ATP5F1E, KCTD12, ALOX5AP, ARFGEF1, CHD7, KIAA0040, CLDN4, SOX17, FJX1, SNRPF, PSMB3, DCK, CHCHD7,
SCGB2A1, AHNAK2, LBR, NDUFB1, PRAME, SNRPG, CRP, RPA3, CLTC, STK26, SELENOW, BCL3, NPRL2, DACT1, PSMD2, UBE2C, CD84, MDK, BCL2L1, ESR1, TOP2B, ZDHHC4, KRT19, ZBED5, FCGBP,
HGD, RBM42, PLK1, LMO2, IL1RAP, CXCL10, MRPS16, NDUFB2, CDCA4, STXBP2, CDK1, TPST2, MYB, ACAT2, PLEKHF2, PPP2R5E, CHI3L1, ASPN, PRSS21, CHMP4A, ZFP64, EPB41L4B, S100A8, NRIP3, DCTN3,
NKX3-1, CCNE1, CHMP2A, IGFBP1, COX17, ATP6AP2, PCK1, CD151, RFC4, VPS28, SMAD1, TBC1D1, CHST2, IL17RB, NXT2, TIMM22, TYROBP, RRS1, FASTKD3, TSPAN13, ASS1, HDAC9, SEC61G, EAPP, PFN2,
PFDN4, NOS3, PEG3, SKP1, PLCXD1, EYA2, ZNF415, CA12, RIN2, MCUR1, TACC3, SUB1, UPK1B, DNAJB1, MRTFB, MUC16, CAMK2N1, ALG6, METTL5, DLK1, CTSB, LAGE3, EMX2, PNMA1, CD69,
TTR, SERPINA6, PRKCQ, XK, PLAGL2, HDGFL3, JUNB, RUBCNL, C9, PDGFC, GNAS, C3, LBH, POLE2, SLC39A4, OLFML3, LAMA5, PIGT, AGAP1, SCAND1, COX7B, COX6B1, PLGRKT, CDC20

Down-regulated or lower (247):
COMT, DSC3, ELANE, PRSS12, CD1E, IL7R, LYST, PPFIA1, GULP1, SLC39A14, PMAIP1, MB, AP1S2, CDC25B, NR4A1, PAPSS2, SYT1, POU2AF1, SOX9, PDK4, RHOBTB3, MSRB2, PGC, ETNPPL, DAPK1,
AHNAK, PEG10, SPARC, DST, PFKM, JAM2, EPB41L3, SVIL, TCN1, FABP4, COLEC12, ALDH1A1, TNFAIP6, TLR4, NEBL, DKK3, BIN1, HK2, CYP11A1, ACTA1, CXCL6, BIRC7, REG3A, FKBP11, SERPINB4,
IGLL1, CXCL5, MLPH, NTRK2, ST6GALNAC2, HBP1, CSGALNACT1, NR4A2, CTSE, IVNS1ABP, LRRFIP1, SLC7A11, SERINC1, ZKSCAN1, PDE4DIP, PIAS1, CHGB, OXA1L, PRPH, SERINC5, MET, DNAJA3, GSTA1, KLF6, ANXA3,
NDNF, STMN2, RETREG1, DNAJC3, SEMA6A, LPIN1, SFRP1, DHRS3, MME, ISG20, ALDH3B1, STUB1, ARPP19, GSTA4, AOX1, APOD, SORBS2, MPO, NR2F2, MAP2K1, MTUS1, CORO1A, CCR2, SGK1, PSAT1,
RAD23B, GPC4, CTBP2, TPM2, EEF1A2, CLDND1, ITGB7, IFNGR1, ADIPOR2, TUBB2A, PACSIN2, LTB, ABLIM1, CRYAB, SLC7A1, LILRA2, NUDT9, ATF4, STK38, TFPI, ZCCHC14, ARMCX1, TFF1, SLC2A5, TCEAL2,
S100A11, AASS, KRT81, ADH1B, ATP1A2, CREM, YME1L1, RTN2, FNDC3A, ABCA8, SLC43A3, HNRNPA1, CNDP2, MYBPC1, XBP1, CASP10, OLFM4, CYFIP2, ACAT1, FHL1, MXI1, TPPP3, SCGB2A2, CYTIP, RNF103,
PRKACB, SPINK4, ALDH6A1, PDE4D, KRCC1, KLHL41, L1CAM, PIP, SHOX2, SIRPA, NLGN4X, ACE2, DPP8, IPO13, IRS2, DRAM1, RUNX1T1, BMP2, GEM, CAPN3, CTSS, VPS35, CELF2, MYBPC2, CSDE1,
DPYSL4, PER1, TNC, TCAP, RGS5, GATA6, COL14A1, MCCC2, EYA1, CEACAM5, ZBTB16, MYOT, ACSL1, GREM1, G3BP1, CKM, HLX, PGAM1, OGFRL1, EDNRB, SCG2, CRK, LY6D, RCBTB2, GSTT1,
ALCAM, MCFD2, DSG3, ANXA6, AZGP1, IFRD2, TMEM255A, HOXC6, TST, PRG2, JCHAIN, LPXN, GPM6B, PDGFD, GNAI1, FSD1, MKNK2, SH3BP4, CLC, DDIT4, LAMA3, TTN, MZB1, PLK2, SGCE,
REG1A, SPOCK2, COPA, HSPA9, EDEM1, ASCL1, PRTN3, STC1, WAC, AFF1, GALNT14, SYNM, CEACAM6, AMDHD2, AREG, TSC22D3, IKZF1, PCK2, GPC3, CCP110, PLP1, IL6ST
